Set: BE-36-FY37_10uM
Species: Homo sapiens
Database: Harmonizome dataset NIBR DRUG-seq U2OS MoA Box Gene Expression Profiles
Description: Dose=10uM, N(6)-acetimidoyl-L-lysine, Inducible Nitric Oxide Synthase (NOS-2) Inhibitors targeting NOS2 (Novartis, 2733506)
Link: https://pubchem.ncbi.nlm.nih.gov/compound/2733506
Set type: drug perturbation
Association: gene-drug perturbation associations by differential expression of gene following drug perturbation
Measurement: gene expression by RNA-seq

Increased expression (8):
- RHOG (ras homolog family member G)
- PPDPF (pancreatic progenitor cell differentiation and proliferation factor)
- GAPDH (glyceraldehyde-3-phosphate dehydrogenase)
- TUBB (tubulin beta class I)
- PEF1 (penta-EF-hand domain containing 1)
- LMNA (lamin A/C)
- ZKSCAN1 (zinc finger with KRAB and SCAN domains 1)
- ADRM1 (ADRM1 26S proteasome ubiquitin receptor)

Decreased expression (8):
- RPS17 (ribosomal protein S17)
- TDP1 (tyrosyl-DNA phosphodiesterase 1)
- PRKCA (protein kinase C alpha)
- PEX2 (peroxisomal biogenesis factor 2)
- MMP24OS (MMP24 opposite strand)
- ZNRF2 (zinc and ring finger 2)
- ALS2 (alsin Rho guanine nucleotide exchange factor ALS2)
- ELAC1 (elaC ribonuclease Z 1)
